Organism: Homo sapiens
Source: Harmonizome dataset Carcinogenome Chemical Perturbation Carcinogenicity Signatures
Set type: small molecule perturbation
Association: gene-small molecule perturbation associations by differential expression of gene following small molecule perturbation
Measurement: gene expression by L1000 assay

Increased expression (28):
UBQLN2, MOK, ATP11B, MAP7, IKBKE, ABHD6, SQOR, NMU, PLCB3, P4HTM, LOC122526780, PPARG, EPHB2, CXCL2, INTS3, VGLL4, RPP38, GSTZ1, LCN2, CHMP6, MYLK, CSK, CEBPD, LPAR2, IKZF1,
INPP1, CLDN16, APOH

Decreased expression (32):
LDHD, CCNB2, TLR4, MAPK13, RPIA, DNM1L, MRPS2, ZW10, CCDC86, CHMP4B, IARS2, FAIM, HERPUD1, TSEN2, TLCD3A, CNDP2, VDAC1, PLEKHJ1, RALA, ZNF586, PKIG, OXA1L, WASHC4, TLE1, VAT1,
DDX3Y, ZNHIT6, NAT10, PDHX, SNX11, BNIP2, CPM

Set: CRCGN010_HEPG2_24H:D20
tris(1,3-dichloro-2-propyl) phosphate 19.9 um perturbation at 24 h in HEPG2 (Carcinogenome)
